Gene list: CRCGN017_MCF10A.TP53.M_24H:J11
Species: Homo sapiens
Database: Harmonizome dataset Carcinogenome Chemical Perturbation Carcinogenicity Signatures
Description: caprolactam 33.27 um perturbation at 24 h in MCF10A.TP53.M (Carcinogenome)
Set type: small molecule perturbation
Association: gene-small molecule perturbation associations by differential expression of gene following small molecule perturbation
Measurement: gene expression by L1000 assay

Increased expression (32):
ACAA1, AMDHD2, TBX2, KDM5A, CASP2, AGR2, CDCA4, PKIG, MTA2, PSMD10, SNAP25, E2F2, GALK1, U2AF2, EZH2, WIF1, NUDT9, TARBP2, GPHRA, SULT2B1, BCAS3, RAB3D, COX6A2, CADM4, GZMM,
RAB31, GLRX5, CLDN9, DENND2D, GNRH2, TBC1D31, ZBTB32

Decreased expression (10):
- MSN (moesin)
- TXLNA (taxilin alpha)
- THAP11 (THAP domain containing 11)
- CAB39 (calcium binding protein 39)
- CSNK1A1 (casein kinase 1 alpha 1)
- BID (BH3 interacting domain death agonist)
- NUP93 (nucleoporin 93)
- SLCO4A1 (solute carrier organic anion transporter family member 4A1)
- KLHL21 (kelch like family member 21)
- TIPARP (TCDD inducible poly(ADP-ribose) polymerase)
